Organism: Homo sapiens
Source: Enrichr library LINCS L1000 Chem Pert Consensus Sigs
Set type: genes differentially expressed after treatment with a drug or compound
Resource: https://maayanlab.cloud/sigcom-lincs/#/Download

Up-regulated or higher (247):
SLC19A2, MT1F, CCL20, KDM5A, PAX5, PLOD2, FUBP1, F2RL1, FNDC3B, CXCL2, MT1X, STOM, EZR, IFITM2, LEPROT, CXCL8, EGR1, CDK1, CXCL5, CPM, NEK2, LAMTOR3, JUND, EMP3, THOC2,
GPATCH8, NASP, MARCKSL1, CD81, CYP1A1, GPR37, TIPARP, ZNF430, S100A8, AGO3, RERE, PTGDS, FKBP11, PTBP2, GOLT1B, FBXL12, FBXW7, RNF11, RAD21, MSX1, NPIPB3, PSPC1, CHIC2, SST, THBS1,
WIPF2, MBD2, BBX, INHBA, MBNL1, SERPINB2, ATP6V0C, TAC1, FCN1, SCD5, GSTM3, FOS, NEFM, CKS2, MT1G, GPRC5A, MT1H, NPC2, SFRP1, PRRG1, LAMP5, BMP2, MDM2, TXNIP, CTSB,
TMEM50A, RAB14, KIF18B, FOXJ3, UGCG, FKBP14, IER2, FNBP4, ZMYM5, CD55, SRSF10, ALCAM, POLR1D, ID1, PDGFD, CLSTN1, CCDC47, AURKB, SHCBP1, CD9, MET, FUCA1, NDEL1, IFITM1, ID4,
AEBP1, TMEM45A, CCNL1, CLEC11A, FBN2, MAGEA4, HELLS, IFITM3, KCNJ15, MT1HL1, MAGT1, RAPGEF2, LTBP2, ZBED2, MTUS1, UFM1, CTDSP2, PRG2, GADD45B, AKIRIN1, TCL1B, ZNHIT1, INSR, CENPE, SDC2,
NPC1, PPP1R16B, RABGGTB, CXADR, ARHGDIA, FADS2, SWAP70, PLAUR, ATP1B1, NFKBIB, CCL2, KDM5B, S100A9, SERPING1, FCGRT, MMP9, FKBP1B, LRP10, IGF2BP2, ARPP19, NCOA3, PTTG1, MTF2, PRDX1, RYBP,
GNB1, CST6, VPREB3, NUSAP1, NUP58, ASPM, NCAPD2, RAB7A, RBM25, PNISR, CCNT1, FBXO11, SEC14L1, ARL6IP1, CIT, FST, SPRY1, SQLE, KAT6A, KHDC4, NFAT5, MT1E, TM9SF3, KLK10, CCN1,
SLPI, RSRP1, KRAS, SERPINB9, SAT1, TOP2A, ZNF721, ID2, CCN2, COL11A1, BRD4, MAP1LC3B, S100A7, PCLAF, ID3, UBE2C, ENPP2, VAMP1, DTL, NR2F2, TERF2IP, IL6, CFH, GSTT1, SERINC1,
RBM3, EBP, RP2, TCL1A, MYH10, ADGRG6, IL33R, BIRC5, MS4A1, UBXN7, CYP1A2, HNRNPA0, U2AF2, ZFP36L1, ZMYM2, TMEM243, SLC38A2, SASH1, KIF20A, IGFBP4, ITGB5, CXCL1, ADM, CDKN1A, ACTN4,
FASTKD5, MCUB, RAD51AP1, PENK, SPAG9, DAD1, CYP1B1, TSC22D2, CENPF, ATP1B3, RGCC, HHEX, RCOR1, HECA, CDK2, MCOLN1, ARID4B, HSPG2, GLS, SEC62, STMN1, PUM1

Down-regulated or lower (238):
ABCA1, ABCF3, ACTG2, ADD3, ADH5, ADO, AGAP1, AGGF1, AIMP2, AKR1B1, AKR1B10, AKR1C1, AKR1C2, AKR1C3, ALDH3A1, ALDH5A1, AMACR, ANKRD10, ANXA4, APOBEC3G, ARHGAP15, ASB13, ASF1A, ASNS, ATMIN,
ATP1A2, AZGP1, BABAM2, BCS1L, BEX3, BHLHE41, BIN1, BIN2, BLMH, BNIP3, BRCC3, CAPN3, CAVIN3, CBR1, CBR3, CCT2, CCT4, CD1E, CEACAM6, CEP68, CES1, CETN3, CFB, CGRRF1, CHGB,
CHRDL1, CLDN10, CLEC7A, CLGN, COQ9, CPNE3, CRISP3, CRYAB, CRYBG1, CSTF2T, CX3CR1, CXCL10, CXCL11, DDX60, DEFB1, DNAJB2, DNAJC12, DPP4, DPYSL2, EIF3D, EIF5, ELMO3, EPHX2, ERBB4, EXOC1,
F8, FCGBP, FGGY, FLNA, FUT8, G6PD, GALNT12, GALNT7, GATM, GLRX, GYG1, HERC5, HERC6, HMOX1, HPCAL1, HPGD, HSPA6, HSPA8, HSPB1, HSPD1, IDH1, IDO1, IFI44, IFI44L, IFIH1,
IFIT1, IMPA2, INTS3, INTS8, IRS2, ITGAM, JAG1, JRKL, KCNS3, KEAP1, KRCC1, KRT18, LCMT2, LDAH, LDLRAD4, LGALS3, LGALS3BP, LGR5, LIPT1, MAF, MAFB, MAL, MB, METTL5, MGP,
MKKS, MRPL15, MRPS33, MSH2, MSRB1, MTIF2, MX1, MYBPC1, MYC, NCALD, NDUFA8, NFU1, NHERF1, NIT1, NKAPD1, NKX3-1, NMI, NMRK1, NQO1, NSDHL, NUP37, OAS1, OAS2, OLA1, ORC3,
ORC5, P4HA2, PAAF1, PAN2, PCYOX1L, PDGFA, PFKP, PHYH, PIGP, PIR, PITX1, PLEKHF1, PLGRKT, PLN, PMS1, POP4, POSTN, PPP1R3C, PRKACB, PSMD4, PTGER4, PTP4A3, PTPRN2, PURA, PWWP3A,
RAP1GAP, RBKS, RMDN1, RNASE6, ROBO1, RPP38, RPP40, RRS1, RTP4, RWDD2B, SCO2, SERBP1, SERPINB6, SERPINE2, SH3YL1, SIRT5, SLC24A1, SLC25A46, SLC2A5, SLC37A4, SMAD1, SMARCA2, SMARCAL1, SORBS1, SPATA20,
SPATS2L, SRR, STAMBP, STATH, STEAP3, SUCLG1, SULT1C2, SYNM, TARBP1, TARP, TBC1D31, TCEA2, TDRD7, TFF1, THAP11, THBS4, THYN1, TMEM187, TRIM14, TRMT1L, TSC22D1, TSLIG3A, TSPAN1, TSPAN8, TST,
TTLL1, TUBA4A, TUBB2A, TXNDC9, UBL4A, USP18, WASHC3, XBP1, XPOT, ZDHHC6, ZNF189, ZNF32, ZW10

Set: Digitoxin
